Organism: Mus musculus
Source: Enrichr library RNAseq Automatic GEO Signatures Mouse
Set type: genes differentially expressed between conditions of a GEO RNA-seq study

Up-regulated or higher (249):
Itprid2, Nbeal2, Zfp982, Arid5b, Rap1gap, Ptpn5, Rnf208, Mfap3l, Erlin1, Rpl18a-ps1, Csta1, Atg13, Reln, Fgf2, Tex2, H3c8, Klf3, Grip1, Unc93a2, Sema3f, Atp7b, Pdpr, Gm37240, Col19a1, Htr2a,
Crocc2, Olah, Zfp595, Igkc, Pcdhb17, Gm15730, Gulp1, Klf5, Zfp710, Il22ra1, Tll1, Gm6311, Rpl9-ps6, Ppp1r14a, Kif13b, Faah, Sack1b, Vps33a, Endou, Ulk1, Celf5, Fam81a, Gm17205, Rasgrp1, Cyp8b1,
Cnfn, Pgr, Slc10a6, Atp9a, Gm10033, Pappa2, Gm7504, Gm4353, Trex2, Gm5828, C6, Prrg4, Cd209f, Mroh6, Atp2b2, Gm29397, Rell2, Exoc6b, Rps13-ps1, Kbtbd11, Gm5896, Mall, Crabp2, Lce3c, Sdr9c7,
Cemip, Cblc, Ear2, Rtraf-ps, Gm6745, Gm11224, Gm11821, Cxcl13, Slc6a14, Chrdl1, Ptk6, Rnase10, Tbc1d14, Irf4, Gjb1, Atp10d, Greb1, Psen1, Slc52a3, Kctd4, Gm10705, Bdkrb2, Pcdhgc3, Pcdhb4, Mast4,
Gm15267, Card14, Masp1, Grhl3, Ciita, Shisa3, Grap2, Sprtn, Dsc1, Cfap43, Cd79b, Nat8f7, P2ry4, Apoc2, Tyro3, Clec16a, Sprr5, Dgki, Cyp2r1, Arhgef37, Cyp26b1, Gm14399, Abhd15, Ctsc, Serpinf2,
Rdh1, Gm15421, Ehf, Stk4, Chrm3, Jarid2, Pnma1, Asah2, GM17615, Zfp738, Rab27a, Gm20474, Lipn, Kir3dl1, Rnf125, 2810047C21Rik1, Ppard, Dsg3, Gm12728, Ildr2, Gng12, Zswim4, Arhgap27, Sorbs1, Zfp973,
Kifc3, Zfp526, Gm15446, Fam20b, Mrip-ps, Ubl3, Zfp217, Dnase1l3, Zfp1002, Cd6, Cd163, Sprr2h, Gfap, Pglyrp4, Ap1b1, Pcdhgb7, Uba1, Gm16527, Lvrn, Slc16a12, Gm6485, Rpl27-ps3, Ccn5, Agrp, Pglyrp3,
Gm6352, Scgb2b27, Best2, Ctnnd2, Myl3, Golga2, Zfp966, Rnf11, Rhd, Gm44609, Spta1, Gm5944, Sema4b, Sox2, RP23-182C11.3, Ppara, Sprr2f, Alox15, Pde12, Cyp1a1, Gm16485, Sema4a, Ereg, Tmem125, Uox,
Has3, Trgc2, Zbed6, Rapgef5, Gm12174, Klhl18, Lce3a, Gpam, Adipor2, Abca12, Acss3, Ccl19, Ttc34, Nrn1, Pam16l, Ide, Sbf1, Srcap, Cmtm6, Arhgef10l, Kcnk6, Sphk1, H1f4, Abhd12b, Nyx,
Sack1a, Rab6b, GM28285, Clip1, Ngef, Myo18a, Pcdhb14, Aqp9, Gm6189, Adgrf2, Il31ra, Lrrc8b, Ces4a, Cyp4a10, Faxdc2, Lcor, Zfp965, Blmh, Ighd, Cd209d, Gm11953, Slc16a14, Dsg1b, Lats2

Down-regulated or lower (250):
Gm5844 Fsd2 Clk1 H2bc4 Cmc4 Gpd1 Tmem233 Apoo-ps Gm5766 Ak1 Thg1l Slc10a2 Mrpl18 Gm42878 Gm43941 RP23-354L15.1 Ugt1a6b Gm6133 Gm13653 Tceal7 Adh5 Rps6-ps3 Gm10476 Gm14288 Gm6741
Akr1b10 Elovl2 Gm5050 Serpinc1 Gm10177 Slc7a10 Gm29216 Dhrs7c Rfx8 Cd300lg Gm12846 F7 Gm12543 Gm13717 Fam227a Lrtm2 Cstad Dhrs3 Myoz1 Gm13736 Magix Mcee Gm10288 Gm35106 Ppig
Gm9234 Gm10154 Gm9794 Cebpzos RP24-545I11.1 Apool Esf1 Skint4 Rpl30-ps9 Mettl21e Pmp2 Ccdc57 Sdhc Gm15452 Gm8355 Yipf7 Klhl33 Tnfrsf8 Impdh2-ps Rpl13-ps1 Gnaq Lrrc74b Smco1 Gm11450 Pnck
Fsbp Gm7516 Gm6180 Dynll2 Cirsr Ppp1r3c Fer1l6 Gm21983 Gm5464 Slc37a4 Myl1 Gm4459 Eef1akmt2 Gm20605 Rpl35a-ps5 Dusp10 Gm7488 Gm16867 Fth-ps2 GM20721 Gm15737 Hmgb2 Jun Gm6345 GM11518
Apobec2 Exosc8 Rnf7 Fam221b Cfap53 Gm12254 Armcx6 Rpl27-ps1 Slbp Ky 6030445D17Rik Syndig1l Lpl Gm11281 Atp6v0d2 Pvalb Shisal1 Stap1 Cort Pstk Bhlhe41 Oxld1 Myadml2 Mylpf Nlgn1
Uqcrfs1 Cspg5 Gm16181 Camp Iftap Dnaaf4 2610318N02Rik Klhl31 Rnf128 Kdg4 Plaat1 Oaz2 Cd83 Hmgb1-rs17 Rps6-ps4 Ccar1 Asb15 Lrrc30 RP23-417L14.6 Itgb1bp2 Gm17084 Sorcs3 Casq1 Gje1 Poln
Tmem35b Gm13882 Galntl6 Gm5883 RP23-108H19.3 Dut Ckmt2 Apol7a Tal2 Lrp2bp C1qtnf9 Mup14 Gm8054 Aoc2 Srsf3-ps Pisd-ps2 Kpna2-ps Tpm1 Rnaseh2b Rpl17-ps5 Zfp61 Syce2 Cfap210 Noxo1 Myh1
Rab40b Atp1b2 Pik3ip1 Gm45015 Ndufb4c Jph2 Ndufb5 mt-Nd6 Oard1 Gm10108 Taf1d Eepd1 Kbtbd13 Ssbp1 Ddit4l Gm5620 Gm12933 Uba52rt Caskin1 Hrc Masp2 Uqcrb Zfp968 Fsd1l Lrrc38
Mns1 Orc6 Tsen15 Ube2ql1 Frzb Gm13237 Mdh2 Gm14094 Fkbp3 Ampd1 Gm16199 Vdac3 Gm5842 Pfdn4 Mif-ps Plcd4 Dusp29 Cox6c2 Hmgb1-ps6 Ccdc34 Gm3650 Slc25a4 RP23-313J14.7 Pygo1 Mphosph8
Sh3bgr Cux2 Atp5pf Usp17lc Slc16a4 Egr2 Cers1 Rhob Ak6 Pcna-ps2 Acrbp Atp6v1g2 Nutf2-ps1 Tppp3 Hmgb1-ps2 Kdg4-ps1 Dnajb1 Gm10182 Dbil5 Gm15712 Eef1a2 Exosc9 Vmn1r4 Zfp811 Atp23

Set: Wound Time Course Vemurafenib GSE74558 1
Study: GSE74558
